# Doxorubicin (hydrochloride)_NCI-H661

Organism: Homo sapiens
Source: Harmonizome dataset Tahoe Therapeutics Tahoe 100M Perturbation Atlas
Set type: drug perturbation
Association: gene-drug perturbation associations by differential expression of gene following drug perturbation
Measurement: gene expression by RNA-seq

Doxorubicin (hydrochloride) perturbation in NCI-H661 cell line (Tahoe Therapeutics)

Increased expression (100):
ZNF292, DST, MKI67, HNRNPA2B1, CENPF, HSP90AB1, ECT2, ZFAND3, DYRK1A, RHEB, ZNF217, IGF1R, WDR43, CDC73, ACSL3, YWHAQ, POLR2A, SEMA3A, TPX2, BAZ1A, RYBP, SEMA3C, ANLN, ITGB1, HNRNPU,
TSC22D2, DPYD, G2E3, NCKAP1, HYCC1, ZEB2, NAMPT, SYNCRIP, GLS2, MARCHF6, CENPE, MACF1, PEG10, TRIO, THBS1, DIAPH3, CAMTA1, STAG2, KIF4A, SMC4, CDC14A, USP12, YWHAZ, CKAP2, NPM1,
KDM3A, YWHAE, CDC50A, EEF1A1, PLK2, PAWR, ACTN4, FAM171B, CTNNBL1, UTRN, CCNA2, TMEM123, BTAF1, KIF11, ADAM9, KPNA1, MAPRE1, MEMO1, MNAT1, HP1BP3, EPB41L3, PHF3, EIF4G2, NUP153, SPAG9,
RAD23B, CANX, FXR1, CNOT1, EZH2, FIGN, BRAF, CSE1L, PRKDC, PUM1, MEF2A, LHFPL6, UBR4, ANP32A, DNAJC5, TOP2A, CEP135, RAPH1, SREK1, CDK6, SPAG5, SUGT1, CLTC, ATP5F1B, CCNL1

Decreased expression (100):
- COL11A1 (collagen type XI alpha 1 chain)
- VIM (vimentin)
- TMSB10 (thymosin beta 10)
- IMMP2L (inner mitochondrial membrane peptidase subunit 2)
- ERBB4 (erb-b2 receptor tyrosine kinase 4)
- PTMA (prothymosin alpha)
- GAPDH (glyceraldehyde-3-phosphate dehydrogenase)
- RPS16 (ribosomal protein S16)
- RPS6 (ribosomal protein S6)
- CDH10 (cadherin 10)
- RPS12 (ribosomal protein S12)
- CADM2 (cell adhesion molecule 2)
- CDH6 (cadherin 6)
- PCDH9 (protocadherin 9)
- RPLP1 (ribosomal protein lateral stalk subunit P1)
- WSB1 (WD repeat and SOCS box containing 1)
- RPS8 (ribosomal protein S8)
- RPL35A (ribosomal protein L35a)
- ENO1 (enolase 1)
- CTNNA2 (catenin alpha 2)
- LRRC4C (leucine rich repeat containing 4C)
- RPL23 (ribosomal protein L23)
- RPS19 (ribosomal protein S19)
- RPS3 (ribosomal protein S3)
- CTNNA3 (catenin alpha 3)
- FTL (ferritin light chain)
- RPL19 (ribosomal protein L19)
- PCLO (piccolo presynaptic cytomatrix protein)
- RPL37A (ribosomal protein L37a)
- RPS13 (ribosomal protein S13)
- RPL37 (ribosomal protein L37)
- PSMA7 (proteasome 20S subunit alpha 7)
- SNX6 (sorting nexin 6)
- RPL9 (ribosomal protein L9)
- P4HA1 (prolyl 4-hydroxylase subunit alpha 1)
- SOX2 (SRY-box transcription factor 2)
- RPL30 (ribosomal protein L30)
- RPS27A (ribosomal protein S27a)
- PFN1 (profilin 1)
- MDK (midkine)
- ACTG1 (actin gamma 1)
- MARCKS (myristoylated alanine rich protein kinase C substrate)
- PHIP (PHIP subunit of CUL4-Ring ligase complex)
- LDHA (lactate dehydrogenase A)
- RPS2 (ribosomal protein S2)
- RPL11 (ribosomal protein L11)
- RPL31 (ribosomal protein L31)
- RPLP2 (ribosomal protein lateral stalk subunit P2)
- CNRIP1 (cannabinoid receptor interacting protein 1)
- RPL12 (ribosomal protein L12)
- RPS29 (ribosomal protein S29)
- RPLP0 (ribosomal protein lateral stalk subunit P0)
- S100A9 (S100 calcium binding protein A9)
- EIF4G3 (eukaryotic translation initiation factor 4 gamma 3)
- TPT1 (tumor protein, translationally-controlled 1)
- LOC102724023 (glutamine amidotransferase class 1 domain containing 3B)
- PGK1 (phosphoglycerate kinase 1)
- RPL34 (ribosomal protein L34)
- CSMD3 (CUB and Sushi multiple domains 3)
- ADGRL2 (adhesion G protein-coupled receptor L2)
- SFRP4 (secreted frizzled related protein 4)
- GNAS (GNAS complex locus)
- ITGAV (integrin subunit alpha V)
- RPL36 (ribosomal protein L36)
- RPL5 (ribosomal protein L5)
- HS3ST5 (heparan sulfate-glucosamine 3-sulfotransferase 5)
- GALNTL6 (polypeptide N-acetylgalactosaminyltransferase like 6)
- RPS21 (ribosomal protein S21)
- RPL26 (ribosomal protein L26)
- UACA (uveal autoantigen with coiled-coil domains and ankyrin repeats)
- RPS25 (ribosomal protein S25)
- NACA (nascent polypeptide associated complex subunit alpha)
- HSPA5 (heat shock protein family A (Hsp70) member 5)
- ADGRV1 (adhesion G protein-coupled receptor V1)
- BNIP3 (BCL2 interacting protein 3)
- RPL7 (ribosomal protein L7)
- PABPC1 (poly(A) binding protein cytoplasmic 1)
- RPL18 (ribosomal protein L18)
- EIF1 (eukaryotic translation initiation factor 1)
- PDIA3 (protein disulfide isomerase family A member 3)
- TMTC2 (transmembrane O-mannosyltransferase targeting cadherins 2)
- NEBL (nebulette)
- GARS1 (glycyl-tRNA synthetase 1)
- MYL12B (myosin light chain 12B)
- RAD51B (RAD51 paralog B)
- ZC3H12B (zinc finger CCCH-type containing 12B)
- NBEAL1 (neurobeachin like 1)
- SERBP1 (SERPINE1 mRNA binding protein 1)
- ISG15 (ISG15 ubiquitin like modifier)
- RPS27 (ribosomal protein S27)
- YWHAB (tyrosine 3-monooxygenase/tryptophan 5-monooxygenase activation protein beta)
- RPL28 (ribosomal protein L28)
- NTM (neurotrimin)
- ID1 (inhibitor of DNA binding 1)
- EIF5B (eukaryotic translation initiation factor 5B)
- ANKRD12 (ankyrin repeat domain 12)
- RPS17 (ribosomal protein S17)
- FAM177A1 (family with sequence similarity 177 member A1)
- PNISR (PNN interacting serine and arginine rich protein)
- EIF2S2 (eukaryotic translation initiation factor 2 subunit beta)
